Gene set: CPC005 HA1E 6H-n-formylmethionylalanine-10.0
Species: Homo sapiens
Database: Enrichr library LINCS L1000 Chem Pert
Set type: genes differentially expressed after treatment with a drug or compound
Resource: https://clue.io/

Up-regulated or higher (70):
ADCYAP1 ADRB2 ANXA11 AURKA BAHCC1 BTK CAPRIN1 CTNNAL1 CXCL2 DLD DRAM1 DYNLT3 FBXO7 FOXM1 GNA15 GOLGA2 GTF2H2B HACL2 HMGA2 HS3ST3A1 HSPG2 HUNK HUS1 IL17RC IL6ST
INVS IPO9 ITGB1BP1 ITGB3 ITPK1 ITSN2 JAG2 JMJD7 KARS1 KCNK5 KERA KIF22 KLHL26 KRIT1 KRT38 MOG MPP3 NAXD NFKBIB NPEPL1 NPRL3 NRXN2 P2RY13 PATJ PEBP1
POU3F2 PPFIBP2 PPIA PPP1R14B PRPF18 PRR16 PSG3 PSMD10 PTMA REEP4 RELB SEC63 SOS2 SYNRG TADA3 TAPBPL TRAM2 YME1L1 YRDC ZNF329

Down-regulated or lower (41):
- BLK (BLK proto-oncogene, Src family tyrosine kinase)
- ALDH9A1 (aldehyde dehydrogenase 9 family member A1)
- REX1BD (required for excision 1-B domain containing)
- AP1M2 (adaptor related protein complex 1 subunit mu 2)
- CELSR3 (cadherin EGF LAG seven-pass G-type receptor 3)
- PPID (peptidylprolyl isomerase D)
- CEP135 (centrosomal protein 135)
- EPRS1 (glutamyl-prolyl-tRNA synthetase 1)
- KDM3A (lysine demethylase 3A)
- ZNF862 (zinc finger protein 862)
- NALF2 (NALCN channel auxiliary factor 2)
- AHNAK (AHNAK nucleoprotein)
- SLC2A6 (solute carrier family 2 member 6)
- CIB2 (calcium and integrin binding family member 2)
- CSTF1 (cleavage stimulation factor subunit 1)
- HNRNPH2 (heterogeneous nuclear ribonucleoprotein H2)
- TIMELESS (timeless circadian regulator)
- EDDM3B (epididymal protein 3B)
- CRHR1 (corticotropin releasing hormone receptor 1)
- DLK2 (delta like non-canonical Notch ligand 2)
- OGT (O-linked N-acetylglucosamine (GlcNAc) transferase)
- GP2 (glycoprotein 2)
- CLPP (caseinolytic mitochondrial matrix peptidase proteolytic subunit)
- BCAN (brevican)
- ADCY2 (adenylate cyclase 2)
- DYRK1B (dual specificity tyrosine phosphorylation regulated kinase 1B)
- COLGALT2 (collagen beta(1-O)galactosyltransferase 2)
- CCHCR1 (coiled-coil alpha-helical rod protein 1)
- BABAM2 (BRISC and BRCA1 A complex member 2)
- C1orf54 (chromosome 1 open reading frame 54)
- NTRK2 (neurotrophic receptor tyrosine kinase 2)
- DNAJC22 (DnaJ heat shock protein family (Hsp40) member C22)
- GRB10 (growth factor receptor bound protein 10)
- CLEC1B (C-type lectin domain family 1 member B)
- UFM1 (ubiquitin fold modifier 1)
- CBX8 (chromobox 8)
- ABHD2 (abhydrolase domain containing 2, acylglycerol lipase)
- PPP1R17 (protein phosphatase 1 regulatory subunit 17)
- DNASE1L1 (deoxyribonuclease 1 like 1)
- BBS4 (Bardet-Biedl syndrome 4)
- CEP83 (centrosomal protein 83)
